Gene set: (R)-Verapamil (hydrochloride)_NCI-H2122
Species: Homo sapiens
Database: Harmonizome dataset Tahoe Therapeutics Tahoe 100M Perturbation Atlas
Description: (R)-Verapamil (hydrochloride) perturbation in NCI-H2122 cell line (Tahoe Therapeutics)
Set type: drug perturbation
Association: gene-drug perturbation associations by differential expression of gene following drug perturbation
Measurement: gene expression by RNA-seq

Increased expression (100):
- PDE4D (phosphodiesterase 4D)
- MYO1E (myosin IE)
- CD55 (CD55 molecule (Cromer blood group))
- MMAB (metabolism of cobalamin associated B)
- SAMD4A (sterile alpha motif domain containing 4A)
- FNDC3A (fibronectin type III domain containing 3A)
- HIVEP2 (HIVEP zinc finger 2)
- NEDD4L (NEDD4 like E3 ubiquitin protein ligase)
- ELL2 (elongation factor for RNA polymerase II 2)
- ERRFI1 (ERBB receptor feedback inhibitor 1)
- FZR1 (fizzy and cell division cycle 20 related 1)
- MAST4 (microtubule associated serine/threonine kinase family member 4)
- HS6ST3 (heparan sulfate 6-O-sulfotransferase 3)
- ELOF1 (elongation factor 1)
- FN1 (fibronectin 1)
- ACTN4 (actinin alpha 4)
- PRELID2 (PRELI domain containing 2)
- MCL1 (MCL1 apoptosis regulator, BCL2 family member)
- CXCL8 (C-X-C motif chemokine ligand 8)
- ABL2 (ABL proto-oncogene 2, non-receptor tyrosine kinase)
- KDM2A (lysine demethylase 2A)
- PPARD (peroxisome proliferator activated receptor delta)
- ANXA1 (annexin A1)
- HIVEP3 (HIVEP zinc finger 3)
- ADARB1 (adenosine deaminase RNA specific B1)
- NDRG1 (N-myc downstream regulated 1)
- PM20D1 (peptidase M20 domain containing 1)
- VCL (vinculin)
- DUSP10 (dual specificity phosphatase 10)
- STEAP4 (STEAP4 metalloreductase)
- N4BP2L2 (NEDD4 binding protein 2 like 2)
- NABP1 (nucleic acid binding protein 1)
- ERC2 (ELKS/RAB6-interacting/CAST family member 2)
- MAGI2 (membrane associated guanylate kinase, WW and PDZ domain containing 2)
- ITGA3 (integrin subunit alpha 3)
- CATSPERB (catsper channel auxiliary subunit beta)
- PTPRM (protein tyrosine phosphatase receptor type M)
- PTPN12 (protein tyrosine phosphatase non-receptor type 12)
- ATXN1 (ataxin 1)
- NPAS2 (neuronal PAS domain protein 2)
- TRAPPC9 (trafficking protein particle complex subunit 9)
- RAB11FIP1 (RAB11 family interacting protein 1)
- NECTIN4 (nectin cell adhesion molecule 4)
- PRKCSH (PRKCSH beta subunit of glucosidase II)
- AKAP13 (A-kinase anchoring protein 13)
- KRT17 (keratin 17)
- SPDYA (speedy/RINGO cell cycle regulator family member A)
- ROBO2 (roundabout guidance receptor 2)
- CDK12 (cyclin dependent kinase 12)
- MYO1D (myosin ID)
- NBEAL1 (neurobeachin like 1)
- GTF2IRD1 (GTF2I repeat domain containing 1)
- LRRFIP1 (LRR binding FLII interacting protein 1)
- EXT1 (exostosin glycosyltransferase 1)
- ARID5B (AT-rich interaction domain 5B)
- BRAF (B-Raf proto-oncogene, serine/threonine kinase)
- STXBP5L (syntaxin binding protein 5L)
- DNAJB6 (DnaJ heat shock protein family (Hsp40) member B6)
- PITPNC1 (phosphatidylinositol transfer protein cytoplasmic 1)
- BCAS3 (BCAS3 microtubule associated cell migration factor)
- NCEH1 (neutral cholesterol ester hydrolase 1)
- ITGB4 (integrin subunit beta 4)
- OXSR1 (oxidative stress responsive kinase 1)
- LDLR (low density lipoprotein receptor)
- OPTN (optineurin)
- BRIP1 (BRCA1 interacting DNA helicase 1)
- DIP2B (DIP2 acetate--CoA ligase B (putative))
- CEMIP2 (cell migration inducing hyaluronidase 2)
- ATP9A (ATPase phospholipid transporting 9A)
- NAV1 (neuron navigator 1)
- KDM7A (lysine demethylase 7A)
- CDH13 (cadherin 13)
- ITPRID2 (ITPR interacting domain containing 2)
- SCAF11 (SR-related CTD associated factor 11)
- CHST15 (carbohydrate sulfotransferase 15)
- SPOCK1 (SPARC (osteonectin), cwcv and kazal like domains proteoglycan 1)
- GPRC5A (G protein-coupled receptor class C group 5 member A)
- DENND2C (DENN domain containing 2C)
- SOX4 (SRY-box transcription factor 4)
- ATP11B (ATPase phospholipid transporting 11B (putative))
- PALM2AKAP2 (PALM2 and AKAP2 fusion)
- HECTD4 (HECT domain E3 ubiquitin protein ligase 4)
- TAX1BP1 (Tax1 binding protein 1)
- PPP4R3B (protein phosphatase 4 regulatory subunit 3B)
- DUSP4 (dual specificity phosphatase 4)
- CEP95 (centrosomal protein 95)
- USP53 (ubiquitin specific peptidase 53)
- RC3H1 (ring finger and CCCH-type domains 1)
- HDAC8 (histone deacetylase 8)
- ACTR3 (actin related protein 3)
- BMAL2 (basic helix-loop-helix ARNT like 2)
- ELF3 (E74 like ETS transcription factor 3)
- DCAF6 (DDB1 and CUL4 associated factor 6)
- OSBPL10 (oxysterol binding protein like 10)
- PDLIM5 (PDZ and LIM domain 5)
- AP1G1 (adaptor related protein complex 1 subunit gamma 1)
- AVL9 (AVL9 cell migration associated)
- VMP1 (vacuole membrane protein 1)
- PRDM1 (PR/SET domain 1)
- NKD1 (NKD inhibitor of Wnt signaling pathway 1)

Decreased expression (100):
VIM FTL GAPDH PTMA NF1 TMSB10 MT2A JMJD1C NAP1L1 HSPA5 PABPC1 FNDC3B TPT1 MAP4K4 LMO7 RPL11 TXNRD1 ACTG1 IGF2BP2 HSP90AA1 RPL35A SPAG9 LOXL2 RPLP1 RPS6
SRP54 PARD3 CANX LOC112694756 ZNF638 GRB10 ZFC3H1 RPS16 NR3C1 MAML3 USP3 ATOSA B2M ELF2 FBF1 FNIP1 UBE2H STAT1 KATNBL1 PRKCA OGA DLG1 RIGI ITCH ZC3HAV1
AK1 RPL19 KPNB1 SQSTM1 ANKIB1 RPL37A ZEB1 ZNF207 ASH1L ESYT2 KANSL1 RPS14 RAB1A ERO1A PDIA3 DDX17 RPS19 ENO1 PARP14 SERPINA1 SLC25A36 VDAC1 ASPH BTAF1 BRWD1
PAFAH1B1 NCOA2 SLC12A6 RPS21 RPLP2 FGD6 CD63 FMNL2 UBR2 SLC38A1 KHDC4 APBB2 CLMP MAP3K20 CHD1 TRIP12 SETD5 APP RNF145 NCOA1 KTN1 PMAIP1 PLOD2 GOLGA4 P4HB
